Gene set: CPC018 SKB 24H-carbacyclin-10.0
Species: Homo sapiens
Database: Enrichr library LINCS L1000 Chem Pert
Set type: genes differentially expressed after treatment with a drug or compound
Resource: https://clue.io/

Up-regulated or higher (61):
- AAGAB (alpha and gamma adaptin binding protein)
- ALDOA (aldolase, fructose-bisphosphate A)
- ANAPC5 (anaphase promoting complex subunit 5)
- AP1S1 (adaptor related protein complex 1 subunit sigma 1)
- AURKA (aurora kinase A)
- BHLHE40 (basic helix-loop-helix family member e40)
- BMP3 (bone morphogenetic protein 3)
- BRD3OS (BRD3 opposite strand)
- CDKN1C (cyclin dependent kinase inhibitor 1C)
- CHMP4A (charged multivesicular body protein 4A)
- CLEC1B (C-type lectin domain family 1 member B)
- CLIC4 (CLIC family member 4)
- COPS8 (COP9 signalosome subunit 8)
- CREBL2 (cAMP responsive element binding protein like 2)
- CRKL (CRK like proto-oncogene, adaptor protein)
- DKK3 (dickkopf Wnt signaling pathway inhibitor 3)
- DTNA (dystrobrevin alpha)
- DTNB (dystrobrevin beta)
- EIF1AX (eukaryotic translation initiation factor 1A X-linked)
- ERG28 (ergosterol biosynthesis 28 homolog)
- ESR1 (estrogen receptor 1)
- FAM184A (family with sequence similarity 184 member A)
- FASTKD1 (FASTK mitochondrial RNA regulator 1)
- FBXO11 (F-box protein 11)
- FERMT2 (FERM domain containing kindlin 2)
- GNL3L (G protein nucleolar 3 like)
- HAVCR1 (hepatitis A virus cellular receptor 1)
- HUNK (hormonally up-regulated Neu-associated kinase)
- HUS1 (HUS1 checkpoint clamp component)
- IFRD1 (interferon related developmental regulator 1)
- IFT81 (intraflagellar transport 81)
- IGHM (immunoglobulin heavy constant mu)
- IL17RC (interleukin 17 receptor C)
- INF2 (inverted formin 2)
- ING1 (inhibitor of growth family member 1)
- INHBE (inhibin subunit beta E)
- INPP4B (inositol polyphosphate-4-phosphatase type II B)
- MARS1 (methionyl-tRNA synthetase 1)
- MCOLN1 (mucolipin TRP cation channel 1)
- MISP (mitotic spindle positioning)
- NALF2 (NALCN channel auxiliary factor 2)
- NFIB (nuclear factor I B)
- NPRL3 (NPR3 like, GATOR1 complex subunit)
- NPY4R (neuropeptide Y receptor Y4)
- NR2E3 (nuclear receptor subfamily 2 group E member 3)
- NR4A3 (nuclear receptor subfamily 4 group A member 3)
- NRF1 (nuclear respiratory factor 1)
- NRIP3 (nuclear receptor interacting protein 3)
- PGM1 (phosphoglucomutase 1)
- PHC1 (polyhomeotic homolog 1)
- PMM2 (phosphomannomutase 2)
- PTPRC (protein tyrosine phosphatase receptor type C)
- PVR (PVR cell adhesion molecule)
- RASA1 (RAS p21 protein activator 1)
- SMC3 (structural maintenance of chromosomes 3)
- SNX7 (sorting nexin 7)
- SOS2 (SOS Ras/Rho guanine nucleotide exchange factor 2)
- SPICE1 (spindle and centriole associated protein 1)
- TBC1D1 (TBC1 domain family member 1)
- TFPI (tissue factor pathway inhibitor)
- XK (X-linked Kx blood group antigen, Kell and VPS13A binding protein)

Down-regulated or lower (54):
BAD CCL18 ZW10 ASMT ELK1 HNRNPA3 KRT12 ZNHIT6 CREB3L1 EHMT1 SLC5A6 MAPKAPK5 CCL5 ZNHIT3 ZNF787 DNTTIP2 LMF2 ADCY2 ASIC2 CEND1 GRK5 CIB2 ZSCAN12 CCDC59 ZNF783
CDK19 ARFIP2 ALDH4A1 IDH2 SEC22B PDE4DIP PLP1 BCLAF1 CAT H2BC8 ARHGEF16 FBXO9 CHD8 TOP2A ZNF79 ZNHIT2 AP3D1 CHRNA4 ARID1A RMC1 CCND1 DOCK6 ATXN7L1 COL6A1 PIGB
GNAI3 OGFRL1 BNC1 ACO2
